Organism: Homo sapiens
Source: Harmonizome dataset Tahoe Therapeutics Tahoe 100M Perturbation Atlas
Set type: drug perturbation
Association: gene-drug perturbation associations by differential expression of gene following drug perturbation
Measurement: gene expression by RNA-seq

Increased expression (100):
EPSTI1 GCLC STS GMDS LYZ RIGI SYNE2 LMO7 RNF213 TSHZ2 HCN1 INTS6 HSP90AA1 ANXA2 NPSR1 EXT1 AREG SP100 STAT1 RABGAP1L XAF1 RSAD2 IFIT3 EGR1 DNAJC15
RAB7A MX2 MAML2 CYP3A5 CATSPERB PLA2G2A PLSCR2 CHST11 IGFBP3 GULP1 IFIT2 TM4SF19 ZSWIM6 ERBIN HSPH1 MX1 TRIO VCL OAS2 PARP14 FTH1 BAIAP2L1 LPP TMC5 TJP1
PTGR1 ARHGEF38 INPP4B CEMIP DDX60L ARHGAP26 SAMD9 AKAP13 KYNU ITGA6 PLIN2 SLC7A11 PMP22 MACC1 MCU EPB41L1 SPATA13 FTL DDX60 SQSTM1 PLSCR1 POF1B RASAL2 MCL1 NAALADL2
GK ABCC3 MYH14 SMAD3 SAMD9L NCEH1 PITPNC1 MUC20 LAMA4 ANKRD10 RDH10 HKDC1 FHIT IFIT1 MSI2 SIPA1L1 ETV6 NFAT5 OAS1 IMMP2L GAREM1 HIVEP2 NT5C2 FBXO39 NABP1

Decreased expression (100):
HSP90B1, HSPA5, UBC, PDIA3, GAPDH, UBR2, P4HB, TXNIP, GFPT1, ELF3, PDIA4, AHNAK, RNF43, CALR, AHI1, CANX, DNAJC3, TOP2A, MBNL2, RUNX1, RRBP1, P4HA1, EPCAM, B2M, BTBD9,
B4GALT5, RHOBTB3, SPTBN1, TPT1, ENO1, FNDC3A, NRIP1, TM9SF2, PTMA, HDLBP, CALU, DSCAM, EHF, NDRG1, ACTN4, ARL6IP1, ACBD3, IFNGR1, PRRC2C, TTC3, STK24, OGA, N4BP2L2, EIF1, PAN3,
PKM, RPL23, EEF2, SEC24D, MYH9, AKAP9, COPB1, CD46, GOLGA4, PDIA6, RAB1A, PTBP3, ARGLU1, LRCH1, ZMYM2, JUN, ZMYND8, ANKHD1, PCBP2, NCKAP5, SRRM2, DIAPH3, RPS6, COG6, ESRP1,
RPS27A, CTNND1, GOLGB1, WDR26, PDIA5, XPO1, SUCO, PTEN, KMT2C, PDXDC1, AP3B1, PJA2, UBR5, PRELID2, MEIS2, GNAS, SSR1, UBL3, HBS1L, ZFC3H1, MCTP2, POLR2A, SMC4, CPEB4, SPG11

Set: Infigratinib_COLO 205
Infigratinib perturbation in COLO 205 cell line (Tahoe Therapeutics)
